Organism: Rattus norvegicus
Source: Enrichr library DrugMatrix
Set type: genes differentially expressed in rat or human cells and tissues after a compound
Resource: https://ntp.niehs.nih.gov/drugmatrix/

Up-regulated or higher (299):
Abtb2 Acaa2 Acadvl Acat1 Acta2 Adamts1 Adamtsl4 Adora3 Adprs Adsl Agl Aifm1 Akap4 Akt1 Aldh6a1 Alpk3 Anapc11 Apoo Aqp7 Arhgef7 Arid2 Armc10 Atf3 Atp1b1 Atp5f1a
Atp5f1c Atp5f1d Atp5mc1 Atp5mc3 Atp5mf Atp5pb Atp6v0b Atp6v1c1 Baat Babam1 Bach1 Bag3 Banf1 Bcas2 Bhlhe41 Bsg Btg2 Bzw1 C17h6orf62-ps1 Capn15 Card19 Cavin2 Cavin3 Ccdc47 Cct2
Cd74 Cdv3l1 Cfl1 Chpt1 Ciapin1 Cisd1 Clcn1 Cnn3 Coa5 Col6a1 Col6a3 Copz2 Cox10 Cox14 Cox6a2 Cox8b Cpne3 Cryab Csde1 Csrp3 Cyb5b Dapk1 Ddc Ddx6 Decr1
Dgat2 Dhrs7c Dpf1 Dram2 Dus1l Dusp2 Dusp7 Dync1i2 Dynlt3 Echs1 Eef1b2 Eef1g Ehd1 Ehd4 Eif5 Emc3 Etf1 Etfb Ets1 Ets2 Fam162a Fcgrt Fech Fhl2 Fitm2
Folr1 Foxa3 Fundc1 Gabarap Gadd45a Gatad2b Gbe1 Gclc Gdi2 Gldc Glod5 Glul Gpcpd1 Guk1 Habp4 Hadhb Hand1 Hao2 Herpud1 Hfe Hhatl Hk1 Hmga2 Hmgn1 Hopx
Hrc Hspb6 Hspb8 Hypk Id1 Inha Inhbe Iqsec2 Irf7 Isg20l1 Itga7 Itgb1 Itm2c Kansl3 Kcnk3 Klf9 Kmt5c Kti12 Lamtor2 Ldb3 Lgals1 Lmod2 LOC100125365 LOC120102456 LOC690109
Lsm14a Ltbp4 Macrod1 Maf1 Mag Map2k1 Map2k5 Mbd3 Med1 Mgp Mif Mrpl15 Mrpl30 Mrpl4 Mrpl42 Mtch2 Mtx2 Myadm Mylk3 Napa Ndufa3 Ndufaf8 Ndufb11 Ndufb7 Ndufs2
Ndufs6 Nexn Nfib Nlgn2 Nnt Nptxr Nr1d2 Nrbp1 Nrep Nudt4 Pacc1 Park7 Pcbp1 Pcsk7 Pcyt1a Pdk4 Pdlim3 Pdlim5 Pecr Per1 Perp Pfdn2 Phospho1 Pkd2 Pkig
Plcg1 Plpp7 Plxnb1 Pnpla2 Pola2 Polr2c Popdc2 Ppp1ca Ppp1r18 Ppp2cb Ppp4r3a Prdx2 Psenen Psma4 Psmd2 Pth2r Ptpn11 Pts Pxdn Pxmp2 Pyroxd2 Qki Rai14 Ramp2 Rapgef5
Rbm3 Rbm8a Rere Rhoc Rnf10 Rpl39 RT1-Da Rtl8a S100a1 S100a16 Samm50 Sars1 Schip1 Scn4a Sdhd Sert1 Slc25a4 Slc4a1ap Slc6a18 Slc7a9 Sln Slpi Snw1 Son Sorbs1
Spink8 Spop Src Srgn Srsf5 Stat3 Stmp1 Suclg1 Dst Tacr1 Tagln2 Tcea3 Tcf4 Thada Timm17a Timm23 Tmem134 Tmem38a Tmem50b Tmem65 Tmem98 Tmod1 Tnfsf12 Tns1 Tpm1
Tpm4 Trnt1 Tsc22d4 Ttn Txnip Ube2b Ubqln4 Ucp2 Uqcc1 Uqcrh Usp2 Usp7 Vamp2 Vamp5 Vps51 Wbp2 Wdr83os Wls Xirp1 Ybx3 Ywhag Zfand6 Zfp36l2 Zfx

Down-regulated or lower (301):
Alox15, Wbp1l, Wsb2, Klhl41, Dohh, Gask1b, Tln2, Pabir1, Col4a5, Tubb4b, Slain2, Igfbp3, Rhoa, Egln3, Ahdc1, Akr1a1, Acsl1, Cox7b, Atp5po, Eci3, Ppp1cb, Clpx, Prp2, Fahd2a, Fth1,
Zfp142, Swi5, Ldha, Lamb2, Brpf1, Ndrg4, Lamp1, Vim, Mtus1, Anxa1, Mgat3, Dnajc15, Pfkm, Ndufb8, Grpel1, Nr0b2, Timm10, Selenof, Ccdc141, Dusp3, Doc2g, Ghdc, Crym, Agrn, Ccn2,
Rxrg, Cycs, Alas2, Mef2a, Nedd8, Coq3, Cavin1, Vegfa, Pdk1, Bpgm, Calm2, Ccng1, Hprt1, Alkbh3, Adam15, Cox5a, Coq7, Tnni3k, Ldaf1, Dcn, Dnpep, Rtcb, Ola1, Nudt7, Arhgap21,
Echdc2, Cpd, Bri3, Copb2, Cope, Xpo7, Gfm1, Gsta2, Mfn1, Dmac2, Cxxc5, Abi1, Prdx1, Asic3, Gja1, U2surp-ps1, Cdkn1a, Actr10, Tnni3, Mdh2, Eln, Rack1, Gpc1, Kdelr1, Ltap1,
Ndufs7, RGD1564906, Ankrd10, Ints14, Chchd3, Rab11a, Arl6ip5, Mrps7, Nsa2, Golga7, Pcmtd2, Acta1, Plekhf1, Selenop, Pmpca, Tmem14c, Casq2, Tmed9, Camk1, Miga2, Polr2f, Ak3, Uxt, Cav1, Ppp1r3c,
Klf4, Smad5, Mybpc3, Tle5, Ctbp1, Alas1, Slc6a8, Zfp36l1, Pnrc1, Bmal1, Akr1b1, Pgap6, Col5a3, Htra3, Rrad, Snx3, Depp1, Klc1, Rangrf, Slc35f5, Rbis, Ndufb5, Nr2f6, Fmc1, Clic5,
G0s2, Cltc, Slc25a20, Fblim1, Furin, Cog3, Abhd8, Sccpdh, Pafah1b1, Ehd2, Sgcb, Shank3, Mlycd, Pccb, Postn, Rbbp7, Dock9, Pde4dip, Tppp3, Rpl23, Ptcd3, Txndc15, Mrfap1, Ngdn, Ckm,
Hspe1, Urod, Rps11, Slc12a7, Tuba1b, Ldhal1, Ppif, Dnaaf9, Mfn2, Bzw2, Rabl6, Myl3, Cops4, Scp2, Pfdn5, Slc38a2, Rpsa, Gtf2b, Mapk8ip1, Pitrm1, Nomo1, Ergic1, Irf2bpl, Chmp5, Plaa,
Csrp1, Igfbp5, Mrpl17, Isca1, Mxd4, Dstn, Rps19, Serpinh1, Ndufa5, Rrp7a, Sh3bgr, Inpp5a, Araf, Rps6, Ppp2ca, Uqcrc2, Plpp3, Col4a1, Pdia3, Tgm2, Obscn, Lmcd1, Ywhah, Hspa8, Pgam1,
Adprhl1, Ppfibp1, Kgd4, Shmt2, Rpl10a, Hadh, Mlip, Mpst, Gstp1, Sparcl1, Rmi1, Tie1, Sh2b1, Rpl10, Tfrc, Clu, Smpd1, Rheb, Hmgn3, Tjp1, Tmem256, Pkp2, Sdcbp, Pklr, Sult1a1,
Ibsp, Stt3b, Tbca, Rps8, Rpl12, Serpini2, Cops6, Spcs3, Hspa5, Nme2, Plekhg5, Cs, Acadm, Dyrk2, Lhfpl6, Kank1, Slc25a3, Rgs5, Rps15, Acads, Mrps9, Katnbl1, Cpt2, Tmem80, Pitpnb,
Mmp15, Pole4, Sparc, Cd48, Ankrd13c, Rpl6, Gyg1, Dot1l, Snrpel1, Ccdc80, Rpl32, Bola1, Mpc1, Pmp22, Mrps5, Scn7a, Acadl, Ccn3, Vamp4, Nek7, Cpt1b, Pcca, Fxr2, Retreg1, Apoe,
Ldhb

Gene list: Tranilast-300 mg/kg in CMC-Rat-Heart-1d
